Organism: Homo sapiens
Source: Harmonizome dataset Carcinogenome Chemical Perturbation Carcinogenicity Signatures
Set type: small molecule perturbation
Association: gene-small molecule perturbation associations by differential expression of gene following small molecule perturbation
Measurement: gene expression by L1000 assay

Increased expression (16):
TSEN2 ADO SNAP25 AGR2 ARID5B SYN1 RXYLT1 RPRD1A CSTF2T NEFH PCDHB11 NRBF2 GNG3 GABRA1 TMEM168 CMTM6

Decreased expression (19):
PCNA TRAPPC3 SORBS3 CCNB1 SLC7A5 ERBIN BASP1 SF3A3 MRPS15 SERF1A SOD1 RBM15B LOC102724594 SYTL3 MAP3K8 SERPING1 FHIP2B MAP4K4 COL8A2

Set: CRCGN017_MCF10A.TP53.M_24H:F03
beta-carotene 5.67 um perturbation at 24 h in MCF10A.TP53.M (Carcinogenome)
